# CPC004 A375 6H-cilostazol-10.0

Organism: Homo sapiens
Source: Enrichr library LINCS L1000 Chem Pert
Set type: genes differentially expressed after treatment with a drug or compound
Resource: https://clue.io/

Up-regulated or higher (18):
- L1CAM (L1 cell adhesion molecule)
- HIP1R (huntingtin interacting protein 1 related)
- SNHG20 (small nucleolar RNA host gene 20)
- IL16 (interleukin 16)
- BID (BH3 interacting domain death agonist)
- AP1M2 (adaptor related protein complex 1 subunit mu 2)
- CUL9 (cullin 9)
- CDC14B (cell division cycle 14B)
- DDX19A (DEAD-box helicase 19A)
- GRIN2A (glutamate ionotropic receptor NMDA type subunit 2A)
- KRT5 (keratin 5)
- CARD8 (caspase recruitment domain family member 8)
- ADCK2 (aarF domain containing kinase 2)
- HTT (huntingtin)
- ENPP1 (ectonucleotide pyrophosphatase/phosphodiesterase 1)
- NPBWR2 (neuropeptides B and W receptor 2)
- AIMP1 (aminoacyl tRNA synthetase complex interacting multifunctional protein 1)
- FAM234B (family with sequence similarity 234 member B)

Down-regulated or lower (62):
ACTN2, ADAM28, ADSL, ANKRA2, AOAH, AOC4P, AOX1, AP3S2, APRT, ARL4C, ASPN, ATP2B2, AURKA, BEX4, BTBD7, C3, C5, CA6, CASP1, CCL5, CD3E, CD7, CEBPB, CHST3, CLCA2,
CLU, CPOX, CSTF1, CTNNA1, CUL4B, DCHS2, ENOPH1, EVL, FBXO24, FKBP1A, FZR1, G3BP2, GLRA3, GPX1, HSPA1A, ID2, IGFBP1, INO80B, KDM4A, KERA, KLHL21, MIA2, MSX1, MTHFD2, NPAS2,
PPP1R14B, PSMB10, RALGDS, RFC2, RRAGA, RREB1, SLC19A4P, TAF6, TCF12, TOP2A, ZNF10, ZNF821
